Gene set: Torsemide-3 mg/kg in Corn Oil-Rat-Liver-5d
Species: Rattus norvegicus
Database: Enrichr library DrugMatrix
Set type: genes differentially expressed in rat or human cells and tissues after a compound
Resource: https://ntp.niehs.nih.gov/drugmatrix/

Up-regulated or higher (290):
Aadac, Aadat, Aasdhppt, Actr10, Adora3, Adtrp, Auh, Agxt2, Aifm1, Akap4, Akr1c14, Alb, Aldh6a1, Amfr, Ammecr1l, Ang, Ankrd13c, Apcs, Apoa1, Apoa2, Apoa5, Araf, Arf4, Arl8b, As3mt,
Atp2b1, Atp5f1a, Atp5f1c, Atp5mc3, Atp5mf, Atp5po, Avpr1a, Bcap31, Btf3l4, C2, C9, Cand1, Capn6, Cars1, Ccl22, Ccnt2, Cdc42, Cdc50a, Chchd3, Chpt1, Churc1, Cideb, Cisd1, Clpx, Clta,
Cltc, Cnot7, Cops9, Cp, Crot, Csde1, Cul3, Cxxc5, Cyp51, Dcxr, Ddx24, Ddx6, Desi2, Dnajb9, Dnajc3, Dstn, Dusp7, Ebpl, Eef1b2, Egfr, Ei24, Eif2s2, Eif3h, Enpp3, Esd,
Etf1, Etfb, F10, F5, Fabp1, Fabp2, Fabp7, Fam162a, Fbxo9, Fetub, Fmo3, Fmo5, Foxa2, Fyttd1, G0s2, Gabarap, Gadd45gip1, Galnt2, Gbe1, Gc, Gda, Glul, Glyatl2, Grpel1, Gsta2,
Gsta3, Gtf2h5, Hacd2, Havcr1, Hdip1, Hibadh, Hmgb1, Hmgn1, Hnrnpm, Hsbp1, HSD3B, Icam1, Id2, Idi1, Ikzf5, Il6st, Immt, Irf2bpl, Kcnt1, Kdelr2, Klf9, Kmt2b, Krcc1, Lamp1, Lamp2,
Lamtor2, Lamtor4, Larp4b, Ldhal1, Lgals8, Lipc, Llph-ps1, Lman1, LOC685548, Lrpap1, Ltap1, Magt1, Man1a1, Map3k12, Mbl1, Mgmt, Mgst1, Micos10, Mpc1, Mrpl18, Mrpl41, Mrpl43, Mrps12, Mrps7, Mtch2,
Mtdh, Mtss1, Mtx2, Mxd4, Myadm, Ndfip1, Ndufa5, Ndufb5, Ndufb7, Ndufs2, Ndufs6, Ndufv2, Nfe2l2, Nfib, Nifk, Nipsnap3a, Nme2, Nme3, Nnt, Nrep, Nt5e, Nudt4, Onecut1, Pabir1, Pacc1,
Paics, Papola, Park7, Pcbp1, Pcmtd2, Pdia3, Pemt, Perp, Pex13, Pex19, Pfdn2, Pfdn5, Pgk1, Pianp, Pon2, Proc, Prph, Psenen, Psma4, Psma6, Ptcd3, Pts, Pxmp2, Pxmp4, Qki,
Rab5if, Ran, Rbis, Rbm25l1, Rbp1, Rfk, RGD1563521, Rida, Rnase4, Rnf130, Rpl23, Rpl32, Rpl35a, Rpl39, Rpl6, Rpp14, Rps10, Rps11, Rps17, Rps19, Rps20, Rps5, Rps7-ps20, Rps8, Rpsa,
S100a16, Sc5d, Sdhd, Sec11c, Secisbp2l, Selenof, Sephs2, Serpina3c, Sert1, Slc25a30, Slc38a3, Slc38a4, Slc40a1, Smad5, Smim14, Snrpel1, Socs2, Sod1, Sod2, Son, Spp2, Sppl2a, Srd5a2, Stard10, Stt3b,
Sult1a1, SULT1C1, Sult1e1, Sult2a1, Swi5, Tbca, Tceal8, Tceal9, Tgoln2, Timm10, Timm13, Timm23, Timm8a1, Tm9sf2, Tmed7, Tmed9, Tmem11, Tmem183a, Tmem205, Tpt1, Tram1, Trappc13, Tsen34, Txn1, Txnip,
Ube2g1, Ubl3, Ugp2, Uqcrh, Usp7, Utp3, Vdac3, Vtn, Washc3, Wsb2, Xirp1, Ybx1, Ybx3, Zc3h15-ps3, Zfand6

Down-regulated or lower (310):
Ghdc Amacr Tsen15 Alad Ube2l6 Cfi Cyp7a1 Mlycd Agpat2 Dhtkd1 Vrk3 Pon1 Fahd2a Fbp1 Cox19 Tsku Cpn1 Crat Atp5mc1 Tsc22d1 Eif4a1 Papss2 Atp1b1 Ephx2 Napa
Gck Srsf11 Cd63 Abcc2 Cyp4f6 Pitpnb Ttc1 Shmt2 Hadh Cavin3 Cxcl1 Ces1c Hspa5 Ldha Pgrmc2 Dhrs1 Stat2 Cyp2c22 Stmp1 Asic3 Serpina3n Helz2 Hspe1 Ier2 Dpyd
Naxe Mgat4b Clu Plg Slc27a2 Copz1 Ftcd C1qb Rab29 Htra1 Gstt3 Clec4f Slc25a25 Ndufs7 Gnmt Serpina11 Eef2 Pttg1ip Tmem223 Notch2 Mrpl11 Acaa1b Cpt1a Nit2 Mrpl17
UGT1A6 Tst Cxcl12 Gspt1 Comt Vkorc1 Prodh1 Ahcy Wbp2 Scarb1 Slc25a20 Abhd14b Cisd3 Rab11a P4hb Acadl Selenop Tln2 G6pc1 Fbxw5 Herpud1 Eif4e2 Copb2 Adh1c Arap1
Rps3a Rpl12 Wfdc2 Gadd45a Msrb1 Canx Mvd Mrpl42 Plbd2 Itih3 Prdx1 Actl6a Prdx2 Azgp1 Eif5 Cmbl Usp3 Ctdsp1 Akr1d1 Kgd4 Rps15 Stac3 Mtarc2 Btf3 Csrp1
Ibsp Dgat2 Serping1 Nit1 Hmga2 Asgr2 Ugdh S100a9 Nsdhl Acly Pck1 Apoc1 Upb1 Mst1 Mrps5 Psmb3 Maob Nedd4 Aldh3a2 Mrps28 Sds Slc38a2 Cd74 Rab17 Popdc2
Mif Samm50 RGD1565157 Prg2 Clk4 Rnf10 Sf3b2 Psmc4 Mat1a Sumo3 Pklr Hoga1 Hadhb Phlda3 Btg2 Slc19a2 Slpi Atf3 Cyp3a18 Vdac2 Slc22a18 Apoe C1qc Xpo7 Nherf1
Sparc Cox5a Atp5f1d Rps6 Retsat Mgat1 Bckdhb Ehhadh Pdia4 Hsd17b6 Ndufb8 Slc25a3 Fcna Gamt Acads Anapc2 Fads2 Hrg Copa Cops4 Serp1 Rexo2 Sptbn1 C1qa Selenbp1
Iah1 Orm1 Cyb5a Rack1 Katnbl1 Psmc2 Uso1 Ap2m1 Atp5mc2 Acsl1 Acta2 Slc22a7 Cox7b Hp Cyp2c11 Baat Abi1 Sar1b Tmem14c Pccb Abcb11 Glod5 C18h18orf32 Fasn Serpini2
Nlgn2 Clpp Ndufb10 Gusb Rpl10a Cd14 Rpl10 Elp2 Bsg Cpb2 Puf60 Map2k5 Cldn3 Dnase1l3 Fth1 Ebp Lamtor1 Tmt1a Rarres2 Myh9 Pnp Pbld1 Coa5 Msmo1 Psmd13
Prodh2 Nr1h3 Hsd17b2 Cyp2e1 Mvk Nap1l4 Guk1 Urah Nrbp2 Tln1 Cyp2f4 Nptxr Eif2s1 Grhpr Akr1a1 Lman2l Cyp17a1 Ncln Mrps23 Macrod1 Tmem176a Hprt1 Gstm1 Cd36 Serpina3m
Ugt2b15 Anapc11 Acox1 Pyroxd2 Pgap6 Mfsd2a Sdc2 Aspg Srsf5 Sdhb Uox Kdelr1 Col18a1 RGD1561181 Ctss Cbs Haao Pmvk Khk Tat Lrp1 Serf2 C4bpa Slco2b1 Tyrobp
Hpn Abcc6 Me1 Cyp2c6 RT1-Da Zfp36 Sigmar1 Dpys Oas1k Ca3
